Organism: Homo sapiens
Source: Harmonizome dataset LINCS L1000 CMAP CRISPR Knockout Consensus Signatures
Set type: gene perturbation
Association: gene-gene associations by differential expression of gene A following perturbation of gene B
Measurement: gene expression by L1000 assay

Increased expression (250):
AQP3, TXLNA, TSPAN8, CEACAM5, SFN, CCND1, ADO, INSR, TFF3, DIPK1A, LRP4, MYO1D, GNAS, CXCL14, TGFBI, S100A2, TFF1, ETS2, GOLGA8A, CPS1, CYP2B6, PAN2, LPP, ACAT2, NPEPL1,
TIMM17B, CEACAM6, YBX3, OSBPL10, DEFA5, ERBB2, DEGS1, CPE, PLXNA1, UNC13B, RRBP1, CIT, TPD52, JPT2, EIF4G1, DHCR24, LSM5, ARID1A, MELK, MARCKSL1, RNF43, DSC2, DACH1, GPX2, HEPH,
ABHD2, CACNA2D2, LPCAT1, KCTD14, SLCO4A1, SPATA20, DMBT1, SPINK4, MX1, PRKDC, SELENOP, ADGRF5, SMTN, ESRP2, LGALS4, A2M, COPS7A, GNE, GLS2, SDC1, PCCA, CD320, NAV2, TBX3, FABP1,
RABEP2, UGT2B17, CDC25B, MMP3, NCOR2, RGS5, NOP2, SLC12A2, PTCH1, HDAC1, TGM2, COL4A2, BRD4, PCDH17, SPEN, FOXA1, NHS, NONO, ATP10B, ZBTB20, HELZ, FGFR3, CYP2A6, CHD4, FOXF1,
SCGB1A1, SH3BP4, SLCO1B3, SFTPA2, CDH17, SIRT3, MYH11, RBM26, WDR6, HNRNPA2B1, FOXM1, HMGCS1, HNRNPA3, EPHB2, NR1I2, PCDH9, CREB3L2, VWF, CCDC22, SRSF4, MAGEA3, MTR, FKBP9, PHF10, GNMT,
CRISPLD2, DEFA6, RNF128, SS18L1, TACC2, ANKRD10, HLA-DPA1, CLCA1, KRT6A, ACSL5, CDK5RAP3, SLCO3A1, DKK3, CCNF, CCND2, SPRR1B, ELAC2, SFTPC, PRKCA, NELL2, AP1G2, APOLD1, PRAME, TMEM204, ANO1,
CNTNAP2, KIF5B, PHB2, ARG2, VCP, CRTC3, CALML3, SUCLG2, ATP5F1B, TIMP3, TACC3, SYNE2, EDNRA, GAA, ZDHHC11, HEATR1, TIMELESS, RBM6, ENO3, LAMP3, RAPSN, ANKS1B, BAZ2A, TPSAB1, TRIM44,
HMGB3, CYP39A1, CST1, SLC25A1, HNRNPU, KPNB1, SUPT16H, CBX1, HNRNPM, DSG1, GOT2, IRS2, HDAC6, TUG1, UBR4, KCTD3, TRPM4, SPINK1, COL16A1, ACTMAP, LMNB2, COL4A6, SERPINB5, OAS3, PTP4A3,
GUSB, FARP1, GPSM2, SPARC, PRKAR1A, ACADVL, SPOCK2, HSP90B1, LONP2, PNN, ARHGEF40, SEC16A, CSAD, USP11, KCNN2, AUTS2, ADAR, SORD, MCM3, FAAH, RPH3AL, ARHGEF12, SYT17, REG1A, MAGED2,
NFATC3, PER3, EPHB3, GOLGB1, TRAF5, NSUN6, GREB1, ESYT1, NUMA1, H1-0, ABHD6, CPT1A, PNOC, ISG15, IGF1, CERS6, ATP8A1, PWWP3A, CFTR, SORL1, BCAT2, DNMT1, KIF2C, PKP1, COL18A1

Decreased expression (250):
LTF, SSBP2, S100A9, CHI3L1, PRKAR2B, GABRP, LCN2, S100A8, HSPB1, CYP1B1, CHAC1, H1-2, ANXA1, CRYAB, DEPP1, BEX4, CSRP3, CYBB, SCGB2A1, H2AC6, CLU, POLR2D, HERPUD1, SFRP1, MT1E,
FTH1, CD59, MT1F, CHIC2, PITX3, MT1X, VTCN1, LYN, CTSD, GSTO1, ADIPOQ, LCP1, PLIN1, NRCAM, ATF3, UCHL1, RASGRP1, MT1G, SCN3A, AK4, HDAC9, EVI2A, TPD52L1, DCN, KRT15,
EFEMP1, GPX3, ID4, H2BC5, TMEM14B, HBD, TMEM126B, IFT20, LRRC17, S100A12, SYNE3, CTSS, ZNHIT1, CAPZA2, MGST3, CRISP3, CPM, NME5, SOX10, HTRA1, LY96, MNAT1, ANXA2P2, TSPO, CHI3L2,
SLC38A6, KRT23, C1orf54, DDIT3, PLAAT4, SRGN, NUDT9, CYBA, ACOT13, CEL, BLVRB, RGS4, CXCL12, MYL12A, AP1S1, ADH1B, MAL, GPNMB, LOX, METRN, CITED2, RPL39L, FCN1, SCRG1, MS4A3,
BCL2A1, ADM, CCNG2, CRYM, TMEM47, GYPC, FZD6, SLPI, SFRP4, ZIC1, MT1HL1, TFRC, CIDEC, ALOX5AP, LSM1, KRCC1, CKS2, TSPAN31, CLDN10, SGCE, PFN2, ADD3, CETN2, FKBP1B, FAM107A,
FABP4, VAMP5, STOM, EGR1, ATP5MJ, BUD31, FIS1, SLC17A5, DEPTOR, TAGLN3, CD48, ARMCX1, TNFSF10, SKP1, GPM6B, B3GNT2, SLC4A4, DNAJB9, CRIPT, MLF1, BST1, UPK1B, BET1, SELENOT, FOXD1,
ALDH1A1, COMMD10, G0S2, LAMTOR3, SLC5A6, RHOBTB1, DOK5, DHRS9, FGF1, NMB, MME, NDP, PLPP3, MMP8, NDUFB5, TXNDC9, FABP7, ECM2, EYA2, PDP1, S100A7, SAT1, TNFRSF12A, TNFAIP2, HILPDA,
MYB, MT1M, CD58, TPGS2, TMOD1, POLR2L, BAALC, SOD2, SLC7A7, NAMPT, GLRX, CD9, MIR22HG, GABARAPL2, NRIP3, PPP1R3C, PROM1, PDCD10, RAB29, BPGM, RNASE2, SCPEP1, IDS, IER3IP1, IGF2BP3,
ACP1, WDR7, MPO, GALNT1, MYNN, YIPF5, RPA3, MT1H, OAT, BTF3P11, SORT1, NFU1, NT5E, VSIG4, PLBD1, RCHY1, ANKRD46, KRT7, PRG2, PCK1, MPC2, GOLT1B, CYB5A, MMP9, ATP5MF,
HPGDS, MAFF, DAZAP2, CXCL10, MGP, VNN1, EFHD1, IKBKE, FGF13, BLTP2, S100B, BBOX1, RBX1, TMBIM1, CAMK2N1, PDZK1IP1, PDE8B, CDO1, ZNHIT3, GFAP, DLEU1, CRADD, LAMTOR5, COMMD8, BAMBI

Gene set: NTRK2
neurotrophic tyrosine kinase, receptor, type 2. This gene encodes a member of the neurotrophic tyrosine receptor kinase (NTRK) family. This kinase is a membrane-bound receptor that, upon neurotrophin binding, phosphorylates itself and members of the MAPK pathway. Signalling through this kinase leads to cell differentiation. Mutations in this gene have been associated with obesity and mood disorders. Alternative splicing results in multiple transcript variants. [provided by RefSeq, May 2014] (NCBI Entrez Gene Database, 4915)
Link: https://ncbi.nlm.nih.gov/gene/4915
